A549 RALTITREXED 10NM 24H
Homo sapiens, Enrichr library Sciplex Drug Perturbation Signatures 2025

Set type: genes differentially expressed after treatment with a drug or compound
Resource: https://jaspar.elixir.no/

Up-regulated or higher (500):
WDFY1, NUMA1, KTN1, SH2D4A, NR2C2, FANCC, SSRP1, CEP128, SIDT1, IMMT, CEP350, BRIP1, LRP10, PRKAR2A, KIF20B, NCOR2, POLH, ANXA1, MMAB, SLC35F5, DHDDS, ITGA6, HSPD1, SLC25A13, CEP112,
CCNI, CALR, LRP8, PSMD1, SLF2, STAG2, OSMR, CHSY1, WASF2, SLC7A1, CORO2A, VCL, CENPO, ZFHX3, CENPF, SEC16A, SKA2, OPN3, HELLS, EXO1, SPTAN1, ITGAV, RBBP8, SPCS1, PIP4K2B,
NUDCD3, EIF3A, ANKIB1, TUT4, FRMD5, CEACAM6, CAPN1, UBE2R2, ALDH3A1, UBASH3B, CAMKMT, MED13, SMC3, TPR, CHURC1, SLC11A2, EP400, G3BP1, LMBR1, TUBA1B, ATL2, ATP1B3, STIL, ABHD2, DAND5,
TAMM41, CLSTN1, PRR11, ATAD5, SHCBP1, STT3B, GART, ARPC5, GLG1, MALT1, EIF4B, HSPA8, MLH3, CIAO1, PPHLN1, RABL6, RPL11, COX8A, NFE2L1, ANKRD11, TRIM44, CNOT1, SYNCRIP, GRB2, ELF2,
CPLX2, SMC5, RFC2, ZNF195, TMEM245, ELOF1, DBF4, DBF4B, KPNA6, DPY19L4, NIPSNAP2, HSP90B1, NPLOC4, RPLP1, KIF5B, DSPP, TMEM243, TPI1, PBX1, KIF14, KMT2A, MBTPS2, P3H4, LMNA, NOTCH3,
DGKG, NCKAP5, PSMA3, CBX5, JARID2, PCM1, DNMT1, HSP90AA1, LHPP, MBOAT2, TPM3, NUP98, CPT1A, PDE4D, MRPS34, ACACB, NIPSNAP1, RPL12, CYBA, POLK, ALDH1A1, PTBP3, PCNA, ST3GAL1, NDUFAF6,
DLG5, KIF4A, BTBD1, FTH1, ACTN4, DDX24, TGOLN2, THOC7, RPS2, PPP5C, BAZ1B, TPX2, FANCM, BIRC5, HNRNPA2B1, S100A4, USP33, KIAA0586, FBXO34, ZNF217, ZFP36L1, SPECC1, ATRX, ACBD3, PITPNA,
KLHDC10, DRC8, CA12, MYCBP2, ITM2C, SGO2, PDE10A, BASP1, UGGT1, GRK5, NDUFS4, CDPF1, ATF7IP, MGME1, POLR2L, RABGAP1, PAPSS2, BRI3BP, CLDN2, WDHD1, NPC1, AATF, NTRK3, GPR39, FRMD3,
SSH2, EPDR1, PRRC2C, PA2G4, BLTP3B, DHX57, PLEC, PALS1, WDR25, MUSK, COPB1, COG7, AP1G1, APRT, SHKBP1, IQGAP1, GRIN2B, PRSS23, PCLAF, GSTP1, SEC62, TONSL, FANCI, RBFOX2, PMEPA1,
HJURP, MTOR, SCAMP2, NUP107, UGGT2, VTI1A, KDM5A, LRP6, IER5L, IL13RA1, TOP3A, NCOR1, PHGDH, PTGES2, KIF3A, SERPINA2, PVR, GAPDH, SUPT5H, S100PBP, GGT1, INTS2, ASAP1, EPB41L2, FTL,
JMJD1C, RFX7, TIMM17A, ZEB1, IRAK1, SOS1, COASY, MACROH2A1, PM20D1, BICD1, OSBPL3, CLASP1, MBD4, RAB10, RAD18, KHDRBS1, PSMA7, EPN2, KPNB1, SMC4, CPEB2, AKR1C3, TK1, RNF43, PON3,
ACACA, CKAP5, PTMA, ITFG1, SLIT3, LDHB, LRP11, AKR1C2, COG8, ZMPSTE24, PRELID2, CUTA, RPS6, DNAJC5, PANK2, RAD23A, MRPS18B, PBX3, KLHL20, SUSD1, MTCL2, KRT18, EHMT1, TP53I3, NUSAP1,
AP2A2, NRCAM, POLR1A, ANXA2, RNFT2, EIF1, UBL4A, YWHAB, TRMT61B, HS2ST1, PLEKHM3, LTN1, FLNA, GABPB2, FBXO21, KANTR, RMI1, EIF3B, SRPK1, ESYT1, DENND5B, ARL4C, BRD3, ARHGDIA, SPTBN1,
ATP2B1, PIBF1, RPL15, RSRC2, HDAC4, LAMB1, PLCD3, HADHB, BAZ2B, IGSF1, CPEB4, TEAD1, RPL32, GABRB3, LNPEP, KRT81, GLO1, MINK1, MARK2, RPL38, HMGB1, NSD1, ELOVL1, NETO2, RECQL,
PFN1, SLC39A11, USF3, FAM20B, RPLP0, ZZEF1, MAP1B, POLR3A, RAB14, ARHGAP21, UBE4B, TBC1D1, HSPH1, MTHFD1, LIMS1, NCAPG2, NARS1, IGFBP4, LOC112694756, IKBKB, FLOT1, SUZ12, SGO1, CCND3, CCT7,
TOP2A, TYMS, VDAC2, PDS5A, MDM2, CEP152, S100A10, ESF1, KAT6A, PHTF2, DIAPH3, NHSL1, PARK7, PDSS2, HACD3, MAGT1, SCAI, CIZ1, GLI2, TRIP12, VEZT, RPL13A, SNRPB, ARID4B, KHSRP,
KIF18A, GALNT1, DHX9, MKI67, DCBLD2, NRIP1, BRCA1, DIAPH1, GPHN, PDE6D, COMMD4, ENO1, SYNRG, CDK5RAP2, ASXL2, HIPK2, TCP1, PDE4B, SHMT1, HDLBP, SMIM44, PPIG, KIF18B, GNPDA1, PTBP2,
SLC4A7, METTL16, DGKD, AKR1B10, MYSM1, RALGAPA1, GNAQ, CHD8, POTEF, TRIP4, DNAJC1, CENPP, SMYD3, ABL1, FANCA, SREBF1, CDC42BPB, MCM4, PRC1, ZNF644, HNRNPM, TBC1D5, MORC4, IGF1R, CUX1,
DHX15, APMAP, YTHDF2, GNB1, CEBPZ, PKM, TOM1L2, KIF21A, SFT2D2, HNRNPD, TCF7L2, POLA1, BLTP2, METAP2, ABI2, TNRC6A, UBB, IMMP2L, ABLIM1, MYO1E, RBFOX3, TNFRSF10D, GSTCD, GSK3B, LDHA,
PSMB2, HNRNPU, NEIL3, SLC7A2, ARHGAP11B, ABCB9, RSPO3, S100A6, WAC, MAML2, MELK, HNF4G, CHCHD3, MAGI3, GRAMD1B, CENPE, KRT8, CCT5, DDHD1, ZRANB3, NUCKS1, PSMB4, PSD3, BLM, UPF1

Down-regulated or lower (500):
SDC1, DCAF6, RBM6, EML4, SPPL2A, CACNA2D1, SLC38A7, OXSR1, MYO1D, FANCL, LPP, CIAO2A, PRTG, ZSWIM5, FRAS1, MTFMT, NCOA3, CYSTM1, ABCC1, ACYP2, SPAG9, RASSF3, PPP1R12A, GTF2I, SGCD,
EBF1, GSR, ADD1, C2CD3, TNS3, TMOD3, AKAP13, UGDH, TMC5, APLP2, BLVRB, SCD, TOM1L1, PCED1B, TRPM7, ERBIN, ANK3, PRKAA1, LPGAT1, TENT2, CLU, DENND6A, HIPK3, MLPH, PKP4,
VSIG10, DGKH, ADAM10, TMEM41B, ATAD2B, CDR2L, ASH1L, NFKB1, BICC1, ENOSF1, LIMCH1, ARIH1, CLASRP, XPR1, ANTXR1, AAK1, FAF1, GBE1, TRPC4AP, COG5, ASPH, OSGIN2, PCDH9, CNTNAP3B, GCLM,
SPIDR, ABCC4, C5, PDE7A, FHIT, MMS19, IPO9, THSD4, TPM4, SYNJ2, XIAP, TTC19, EXOC5, ZSWIM6, KDM4C, CSGALNACT1, STXBP1, VPS35L, GNE, SIPA1L1, PTP4A2, SLC17A5, PLCB1, CACNA1D, SIPA1L3,
FN1, RPL37, UBE2V2, KLHL5, USP53, AHI1, NRG1, FBXL17, MTA3, RNF216, PTGS2, TRIO, JAK1, BABAM2, OS9, ZFAND6, MTUS1, PRPF4, PTPN11, CRTAC1, SLC12A2, MED13L, PCDHB16, CDR2, OPA3,
CSNK1G3, SPATA7, LAMC1, TMCC1, PUM2, CCAR1, N4BP2L2, IBTK, PTPN12, USP24, RAPH1, CARMIL1, NT5C2, SEPTIN9, GTF3C2, C1RL, TFG, PDZD8, ITFG2, YWHAZ, TNFRSF21, RAP1GAP2, SYNE1, NMT1, CADM2,
TNKS2, ANKRD17, PTPN4, ACAP2, ITPR3, UBE2K, DSCAM, PSEN1, UTRN, PARD3B, TANK, PAWR, BRD10, SPG11, HOOK3, KDM2A, RRAS2, SLC2A13, CYRIB, OPHN1, ADNP, MRTFA, RPS3, SMG1, FBXL2,
FYCO1, ERC2, HSP90AB1, POC1B, YWHAQ, SLC41A2, PACS1, PARD3, RHPN2, AKT3, SEPTIN6, NECTIN2, HNRNPUL1, TPGS2, CNTN1, KIAA0232, ABTB3, RNF19A, FBXO17, ARL8B, TIAM2, ARHGAP18, TRAPPC12, RBPMS, SLC25A21,
RPL4, CCDC91, TPM1, UBE2D2, ELL2, UBR5, NUP153, RAB6A, KDELR1, HP1BP3, PPP6R2, ATOSA, SEMA3C, PTK2, INVS, MKLN1, GPCPD1, CERS6, EIF3H, VAPA, TNFRSF10B, NLGN4Y, ANXA4, THOC2, KLF12,
NR4A2, GPR135, MAML3, UBE2E2, TM4SF1, NR4A1, SCAF8, NBEAL1, LCLAT1, CEP126, ENSA, NCOA7, TRAPPC9, ATP2A2, MLLT3, STK24, PRR14L, FBXO11, STRN, CDK13, MAPK1IP1L, KMT2C, STX8, SLC23A1, ATP5F1B,
CSTPP1, VPS54, FCHSD2, STXBP5, CCDC138, ZC3H3, APBB2, UNK, CARNMT1, HNRNPA3, SPATS2, DIPK1A, SCARB1, CMIP, CP, GLCE, LRMDA, UBAP2, L2HGDH, GPRIN3, STRN3, PRDM10, CCSER2, EPC1, PHLPP1,
HIP1, ST3GAL2, FGB, ANKS1A, EVA1C, AFF1, GFPT1, RPRD2, RPL29, MUC5B, FAM222B, P3H2, ZCCHC10, UBE2H, SMAD3, SLC7A5, RUSC2, KANSL1, USP25, AXL, CEP83, PTPRJ, PGRMC2, SPATS2L, MTCH2,
NQO1, FKBP5, EHBP1, CDKAL1, PRKCA, ZFAND3, TAOK1, LRSAM1, SLTM, RPL27A, RPS14, TACC2, GSPT1, PPP4R1, TAOK3, UNC93B1, TMED10, SYAP1, GLIS3, SHLD2, PAN3, TADA2A, PDHX, COP1, P4HB,
EYA4, PER2, CNKSR3, ATXN2, TMEM87A, DNAAF9, NAMPT, TFPI, ERCC6L2, SLC16A5, CAMK2D, PRKCSH, NTN4, NIPBL, RHEB, CRIM1, FNDC3B, ETNK1, FGD6, MAP2K2, ST6GAL2, TFCP2, EXT1, ADCY9, WWOX,
URI1, PTBP1, ERRFI1, SMOX, BAIAP2L1, UCK2, THSD7A, LRBA, LASP1, KYNU, UBR3, RC3H2, GTF2IRD1, AGAP1, GCNT2, ITSN2, CLMN, CDS2, EZR, SHANK2, MAP3K14, GOLM1, DNMT3A, SMG6, ARHGAP29,
EPS8, MECP2, SNRNP200, LIMD1, OGG1, SNTB2, RNF213, SMC6, RILPL1, SPATA6L, SQSTM1, UBAP1, ACTN1, QRICH1, AKAP12, RSL24D1, ITGB5, TNRC6B, EPHX1, GCLC, BCL2L1, ARHGEF2, KIF1B, ZZZ3, PHF21A,
TXNRD1, RBMS2, SYT1, FOSL1, SREBF2, AOPEP, CYP4F3, KMT5B, MACROD2, USP36, PATJ, DOCK5, LSM14A, MTDH, EEIG1, ATP1B1, APP, ZBTB20, MICU2, ESYT2, ZNF518A, WIPF1, PTPRM, ALCAM, RIN2,
PNISR, TAF1B, CNOT4, ZNF618, FBXL20, PRG2, AFF4, PDIA4, SEC11A, TBC1D8, NR1D2, NRP1, KANK1, PLD3, NFAT5, NDUFAF2, SEC24A, YY1, FGG, BTRC, KPNA3, EFNA5, TNKS, KDM5B, PTPN9,
SEZ6L2, CUL4A, RAB11FIP3, NSRP1, EIF5AL1, ZFR, YAP1, MRE11, USP32, DHTKD1, GPC6, FOXK1, EXOC6B, SESTD1, TUBD1, SEPTIN10, PTGR1, GMDS, CLNS1A, ARHGAP26, ZNF33B, WDFY3, PDIA5, BNIP3L, CAMK1D,
NPAS2, PLEKHH2, BMPR1B, SLC30A9, PLPP1, HDGFL3, RPLP2, KIAA0319L, CTSD, UBE2G1, KIAA1328, NEDD4, PPP1R9A, ANKRD44, ZSWIM7, ARHGEF12, RIOK3, ATP6V1D, PTPRK, UACA, PLA2G4A, SLC22A3, STIM1, ABCC3, TFDP2
